rosiglitazone-369
Homo sapiens, Harmonizome dataset CMAP Signatures of Differentially Expressed Genes for Small Molecules

Set type: small molecule perturbation
Association: gene-small molecule associations by differential expression of gene following small molecule perturbation
Measurement: gene expression by microarray

Increased expression (99):
ACOT9, ACRV1, ACSBG2, ADA2, ADISSP, AKAP8L, ALKBH4, ANP32A-IT1, ARHGAP33, ARPC4, ARRB2, AXIN1, CA5B, CALHM2, CAMKK2, CAV3, CDC42, CEP72, CFAP70, CLEC1B, CLEC2B, CRISPLD2, CYB561, CYLD, DHPS,
DHX38, ELP6, ENC1, ERMP1, ERN2, FCGRT, FH, FLNB, G6PC3, GDF11, GK, GLRA2, GM2A, GNL3L, GOLGA1, GP2, GPR107, GPR153, GRK5, GTSE1, GUSBP3, H4C11, HIPK2, HMGN5, HP1BP3,
HPX, HTR1B, IRGQ, JOSD1, KDM2A, LOC729164, LRRC37A3, MAST2, MCF2L, MGMT, MST1, MYCL, MYO1C, NME3, NOP16, NTRK3, NUDT1, OAS2, ODAD2, OMG, PAPPA, PEX10, PKN1, PLCD1, PNPLA6,
PPP1R2, PRKACA, RAB3D, RFWD3, RRBP1, SCD, SFTPC, SGSH, SIDT2, SLC36A1, SLC37A4, SMG7, SRRD, SUZ12P1, TAF1C, TESK2, TGFA, TRMT61A, TUBA4B, VGF, VPS13D, VPS39, ZMAT3, ZNF652

Decreased expression (99):
ZNF232 TRAPPC14 ETV7 PCMTD2 RABL3 TUBB6 RPUSD2 TRIM32 SPDL1 ARHGAP11A SIX6 MYL1 SLC6A13 TRAPPC12 CD19 TRPV1 MTHFS SNRNP35 NNAT KRT38 TPST1 CA6 ZNF35 PCOTH PRSS22
AQP8 MAGOHB JAM2 CHCHD3 PKIA TINAGL1 RIPK4 RFPL2 GABRR2 TRMT2A ACVR2B NGRN PHKG1 MBTPS2 DSG2 IL10 DNAJC22 LONRF3 LINC00216 MYOC ZNF557 PCTP TJP2 IGSF3 ACP3
GDF3 PCBD1 KLHL3 FUBP3 PADI2 TMEM184B KCNA1 PARD6A LMAN2L MAGEC2 CCDC177 KIR2DL5A CASZ1 CHRM2 NRBP1 GPRASP3 FMOD TMPRSS5 SATB1 TMEM74B SERPINA4 PITRM1 ABHD3 PLVAP PAFAH1B3
TIGAR CNTN1 GLB1L2 LGALS14 FYCO1 UNC13B WNT16 HOOK2 FZD4 USP29 N4BP2L2-IT2 SLC6A4 SLC7A9 RHPN1-AS1 ZNF480 LUZP4 RNF39 WDR11 ECE2 THNSL2 TBR1 OPRK1 TGFB3 VPREB3
